# Uterus reproductive impaired phenotype mice, PMC6194304 (Table1)

Organism: Homo sapiens
Source: Enrichr library Table Mining of CRISPR Studies
Set type: hits from tables of published CRISPR screens

Genes (30):
- EGFR (epidermal growth factor receptor)
- RBPJ (recombination signal binding protein for immunoglobulin kappa J region)
- LIFR (LIF receptor subunit alpha)
- KLF5 (KLF transcription factor 5)
- ERRFI1 (ERBB receptor feedback inhibitor 1)
- IHH (Indian hedgehog signaling molecule)
- WNT7A (Wnt family member 7A)
- PGR (progesterone receptor)
- CDH1 (cadherin 1)
- HBEGF (heparin binding EGF like growth factor)
- CTNNB1 (catenin beta 1)
- SMO (smoothened, frizzled class receptor)
- BMPR1A (bone morphogenetic protein receptor type 1A)
- BMP2 (bone morphogenetic protein 2)
- NR2F2 (nuclear receptor subfamily 2 group F member 2)
- WNT4 (Wnt family member 4)
- TP53 (tumor protein p53)
- IL11RA (interleukin 11 receptor subunit alpha)
- FOXA2 (forkhead box A2)
- GP130
- HOXA11 (homeobox A11)
- FGR (FGR proto-oncogene, Src family tyrosine kinase)
- FKBP4 (FKBP prolyl isomerase 4)
- HOXA10 (homeobox A10)
- STAT3 (signal transducer and activator of transcription 3)
- DEDD (death effector domain containing)
- ESR1 (estrogen receptor 1)
- LIF (LIF interleukin 6 family cytokine)
- CCND3 (cyclin D3)
- HAND2 (heart and neural crest derivatives expressed 2)

Study: PMC6194304
